Cell-essential genes in ESS-1
Homo sapiens, BioGRID ORCS

Genes with a Scaled Bayesian Factor (BF) greater than 0 were identified as fitness genes (hits) for this cell line in this CRISPR screen. The modified BAGEL analysis computed gene-level BFs by the sgRNAs by averaging them instead of summing them. A 5% FDR threshold was used.

Cells: ESS-1 (Endometrial Cancer Cell Line)
Setup: Timecourse, 14 Days
Phenotype: cell proliferation
Library: Human CRISPR Library v.1.1 (CRISPRn, knockout, Cas9)
Format: Pool, negative selection
Genes scored: 17995
Analysis: BAGEL
Hit criterion: Score.1 (Bayes Factor) > 0.0
Study: Behan FM (2019), PMID 30971826

Hits (1775):
RPL29, PRAMEF6, SEM1, SF1, ERVW-1, SRP68, PPIA, LUC7L3, H2AB1, RTF2, DNAJC11, SLC35B1, CDIPT, TOP3A, PSMD6, DCLRE1B, TRIM37, RPL31, TIMM9, RPL24, MCM5, PGGT1B, NARS1, NVL, MED4,
ANAPC1, SPC25, BRF2, RPL36, LSM7, SNRNP25, RPLP1, NUF2, RPA1, SNRPD1, PUF60, CNOT3, RPS12, NOP16, DAD1, RPL3, SEC61A1, RANGAP1, PPP4C, NUP85, ACTL6A, TIMM10, TSR1, SF3B6, DARS1,
GNB1L, RFC5, ALG1, DKC1, SF3B3, PSMC3, FARSB, PSMA7, LONP1, CDC42, RUVBL2, HEATR1, NCBP1, SUPT5H, H2BC15, ARMC7, MAT2A, CCT8, POLR2C, MAK16, ESPL1, TSR2, GSPT1, EIF1AX, NAPA,
MED20, GOSR2, CCNA2, MED31, MED18, PSMG4, SRSF1, CIAO2B, NCAPD2, RPS11, PKMYT1, NSF, MFAP1, AARS1, RPSA, LSM2, CCT3, VCP, CSE1L, ATP6V0C, BIRC5, MDN1, WDR43, ARL2, ERCC3,
SRP19, SNW1, SNRPG, SNRPF, SNRPE, SNRPD3, SNRPA1, SNRNP200, SMU1, SKP2, SF3B5, SARS1, RSL24D1, RRS1, RRM1, RPS8, RPS7, RPS4X, RPS3, RPS29, RPS28, RPS21, RPS20, RPS19, RPS18,
RPS16, RPS15A, RPS15, RPS14, RPLP2, RPLP0, RPL8, RPL7A, RPL7, RPL5, RPL38, RPL37A, RPL36A, RPL34, RPL32, RPL30, RPL27A, RPL26, RPL23A, RPL23, RPL21, RPL19, RPL18A, RPL17, RPL15,
RPL13, RPL11, RPA3, RINT1, RGPD6, RCC1, RBM14, RAN, PSMC6, PSMB4, PSMB3, PSMA6, PSMA3, PSMA2, PRPF38A, PRELID1, PPWD1, POLR3B, POLR3A, POLR2K, POLR2B, POLR2A, POLR1B, POLD1, PHF5A,
PHB2, PHB1, PFDN6, PCNA, PAFAH1B1, OSGEP, OGT, NUTF2, NUBP1, NPIPA5, NIP7, SNU13, NEDD8, NCBP2, CIAO3, MED6, MED11, MCM2, MARS1, MAGOH, MAD2L1, LYRM4, LRR1, LCE1E, KIF23,
KIF11, IARS1, HSCB, HMGCS1, H2BC7, HARS1, GUK1, GTPBP4, GPN2, GINS1, GAPDH, FAU, FAM86B1, ERH, EIF6, EIF4A3, EIF3F, EIF3B, EIF2B5, EFTUD2, EEF2, DTYMK, DTL, DHDDS, DDX56,
DDX54, DDX47, DBR1, CRNKL1, CPSF3, CDK7, CDC7, CDC27, CDC16, CCNK, SPOUT1, BCL2L2-PABPN1, BANF1, AURKB, ATP6V0D1, ATP2A2, ARIH1, ALG1L1P, ABCE1, TSLIG1, YRDC, YARS1, WEE1, WDR74, VPS28,
VPS25, VARS1, UBTF, UBL5, UBE2I, UBA52, U2AF1, POLR1F, TOP2A, TONSL, THOC2, TCP1, SS18L2, SRSF3, SRSF2, SRP54, HNRNPK, POP5, CHMP2A, PRPF19, NAT10, CPSF2, RPL13A, TUBGCP4, NOP58,
MSTO1, POLR2D, GINS2, DDX49, RBBP5, H2AC14, TBCB, DYNLRB1, GTF2E1, LSM5, EEF1A1, UBE2M, NAA50, GPN1, ALDOA, IMP3, RPL6, SF3B2, XAB2, GMPPB, ORC6, USP39, TUBA1B, NAA15, WDR33,
RPP38, GGPS1, CTDP1, INTS9, WDR77, PSMD11, PRMT1, ANAPC10, ALG2, SUPT4H1, PSMB7, E2F3, RACK1, DBF4, RPL10A, RRN3, SBDS, CCT6A, RPAP1, PKM, UTP4, LARS1, UTP6, CDK2, SOD1,
PGK1, CENPM, SACM1L, TRAPPC3, CHMP4B, CKAP5, ENY2, SKIC8, MED30, ATP6V1B2, GPI, CTCF, WDR18, SF3B4, NSL1, SMC1A, CENPA, CTR9, SNRPD2, RPP25L, SUPT6H, EIF3D, ISCU, WDR75, UXT,
KPNB1, MCM7, RPS23, TRIAP1, UPF2, TRMT5, SEC61G, ABCB7, HDAC3, EIF2B4, PAK1IP1, POLR2G, COPS5, WDR48, METTL16, NIFK, TTC27, KIN, GTF2A2, RPAP2, EIF2S3, AFG2B, FBXO5, PRPF31, INTS11,
ATP6V1A, SART3, RBBP4, TTI1, SEC13, PSMB2, HNRNPL, PLK1, PMF1, RACGAP1, TAF6, PRPF38B, PCID2, CDK1, PPIL2, HAUS4, MPHOSPH10, TOPBP1, CENPK, RPS5, SPCS3, TRMT112, POLR2L, POLR3H, COPB2,
RPS13, RAD51C, EPRS1, PRPF8, TPT1, RPL12, FIP1L1, SNF8, SUPT16H, RBMX, DONSON, URB2, CHAF1B, TAF1C, RAD51, PGD, DDB1, SKP1, BOP1, TUBB, GTF2E2, RBX1, ALG11, MZT1, NEDD1,
LAS1L, TXNL4B, MCM6, TMA7, PCYT1A, KAT8, KRTAP5-10, RPL18, COPB1, SF3A3, EIF3I, CARS1, RAE1, CHCHD4, PSMA4, TUBG1, SDAD1, PCBP2, DMAP1, PRPF40A, FDXR, SLU7, LTO1, ITGB5, ATP6V1C1,
STX5, TUBA1C, RRP1, SF3B1, CDT1, XRN2, SPC24, GNL2, PNO1, POLR2F, DDX18, THG1L, MRGBP, RPL27, NRF1, UTP20, HEATR3, INTS4, TICRR, TOMM22, TTC4, DHPS, CINP, PWP2, PSMD12,
HAUS1, DYNC1I2, LSM4, RABGGTB, TAF1B, TARS1, TBCD, INO80, TANGO6, KIF18A, UFD1, SSU72, PDCD7, ACTR10, SMG1, PCBP1, SNAPC5, ELAC2, DDOST, CLP1, POLE, DDX39B, SMC3, PSMB5, TBCA,
DHX37, SSRP1, THOC1, DR1, CDK9, EIF3A, VDAC1, PSMA5, RPL4, UPF1, THOC3, UFC1, RNGTT, H2BC3, RPL35A, POLD2, KARS1, EFL1, TRNT1, MTBP, ACTR2, NPLOC4, FEN1, MCM3AP, INTS2,
ZNG1A, XRCC6, ISG20L2, IGBP1, GNL3, QARS1, ARHGAP11A, PDRG1, BUD23, ILF2, CDC45, IPO13, FCF1, COPA, RPRD1B, NUCLEOLIN, PPA1, HJURP, TUBGCP2, ALYREF, RPF2, ZNHIT2, DCTN6, NCAPH, METAP2,
SNRNP27, RPL14, NHLRC2, TIMM13, FUBP1, COPZ1, NUP160, PES1, EWSR1, NELFCD, POLR2H, ZBTB35, PMPCB, UBE2L3, WDR82, POP1, MED9, GRPEL1, EXOSC7, PSMD3, MED28, CDC23, CENPE, SPCS2, SRCAP,
NAPG, UBE2Q1, ACTR6, TOP1, DUT, ATP6V1E1, NOL9, TERF1, CHEK1, DNAAF10, SRBD1, GAK, DDX51, UBE2N, ECD, DNAJA3, DDX21, BCLAF1, GGTLC2, LCE2A, TXN, RSL1D1, CLNS1A, PPIL4, MMS19,
CIAPIN1, ARFRP1, PSMA1, MTOR, RPL28, BUB3, ZPR1, RPS24, PREB, DDX20, CPSF1, SRSF7, GTF3C5, TUBGCP3, ELOB, ACTB, TARDBP, PSMG3, EIF5A, POLR2E, PFDN2, ATP6V1H, RAD17, MCM4, TELO2,
HCFC1, XRCC5, SYMPK, MED17, WDHD1, EFR3A, MYC, TTC1, NOL6, NCAPG, GARS1, BCL2L1, PPP1R11, SMG6, UTP25, CIAO1, USPL1, HIRA, SRSF11, EXOSC3, CDC123, MTREX, GPS1, VCY, COXFA4,
ANKLE2, LETM1, COPS2, EXOSC4, YEATS4, SDE2, CDC73, RIOK1, URI1, DEFB4A, TIPRL, NOP9, RAD21, RNMT, HAUS5, LSM10, ORC5, HYPK, NSA2, GINS4, EIF2B2, BYSL, PLGLB2, DDX59, STRAP,
MED26, SYF2, GTF2H2C, TP53RK, NUBP2, WDR3, ATP6V1F, RPA2, MAP3K7, CENPC, ATR, CENPW, INO80B, TIMELESS, RHOQ, UBA1, GRWD1, RFC4, INCENP, POLR2I, RPL7L1, PSMD1, PPP1CB, WARS1, CDS2,
EIF3C, SON, POP7, SAE1, WDR12, EIF1AD, PSMD14, FARSA, DDX10, TXNL4A, RUVBL1, RPS9, PWP1, NUDT21, NOC4L, EIF2S1, CENPN, BCAS2, TPRKB, EIF2B3, ANAPC5, NAE1, EIF3CL, PLRG1, TUT1,
FXN, MYH9, OGDH, RRP7A, ZRSR2, ELOF1, METTL14, MED12, BCCIP, NOP56, UBA5, MED22, NOP14, RFC2, PFN1, RTCB, SNUPN, CCT2, RCL1, TFIP11, SPRTN, SNAPC4, NOB1, DHX15, FDX2,
UTP11, PDCD11, U2AF2, CUL3, GEMIN5, HINFP, RAD1, LTV1, WDR7, PPP1R12A, HSPD1, NOL10, UBA2, DCTN2, SNRPB, TIAL1, CDK11A, MT1E, RBM22, AAMP, VIRMA, PRC1, SPDL1, GTF2B, UBE2S,
NOP2, NRBP1, YKT6, SYS1, PRPF4, AFG2A, TSG101, CCNB1, UTP23, SNAPC1, NGDN, DOHH, MT1B, POLE2, DYNC1H1, RTRAF, ERCC2, DDX5, PFDN1, CDC37, KRTAP9-4, CCT7, DDX27, PPP2R1A, MMS22L,
TRA2B, TRAPPC8, GPATCH1, SF3A2, RFC3, TRAPPC11, WBP1, CRCP, CSTF3, TRRAP, TPI1, MEPCE, SAP18, SMC6, POLA1, SMC4, CEBPZ, ORC4, TTI2, GEMIN6, GABPA, EIF3J, RPF1, SIN3A, H2BC9,
H2BC4, ATP6V1D, EXOSC6, PPIL1, NOC2L, POLR1H, IMP4, RBM17, DPH3, CHMP6, CFAP298, SAMM50, DNAJC9, USP1, ELP3, SCFD1, WDR55, RBM19, PMF1-BGLAP, ANAPC4, SETD1A, YJU2, PDPK1, AQR, RRM2,
MFN2, HTATSF1, LSM11, LCE1F, TIPARP, AP2S1, POLA2, GTF3C4, ICE1, ELL, AATF, HAUS6, SNRNP40, RELA, ANAPC2, SEH1L, MED27, COPE, GTF2F1, NMD3, RRP9, COPS6, COPS4, NELFA, RMP64,
EIF3E, SCD, NAA38, PPIAL4G, POLR3F, ZNF407, CDK13, DHX9, USP5, SMC5, POP4, EP400, CPSF6, MRPL34, PTPA, EXOSC2, ATXN10, NUDT4, INTS3, ITGAV, SMC2, MYBBP1A, PFDN5, ARPC2, NDOR1,
RPS27A, YAE1, HAUS2, EIF5, TPX2, GPHRA, COPS8, PSMD13, RARS1, GTF3C2, NELFB, CHERP, NSMCE2, ATP6AP2, CMPK1, XRN1, MED14, USP17L5, NCAPG2, HAUS3, MED7, GNL3L, EXOSC9, GTF3A, UBB,
POLR3C, STX18, HAUS7, TGIF1, AK6, DDX52, NHP2, RNPC3, DIS3, EIF1, DCTN4, URB1, EXOSC8, POLR1C, NOP10, UFM1, ZWINT, MED21, POTEJ, SNAPC3, XRCC3, ARPC4, THOC5, ATP1A1, CDCA8,
PABPN1, KRTAP9-6, TIMM44, ZMAT2, AHCTF1, CENPH, GPKOW, ANAPC15, SAP30BP, TRAPPC1, PTPN11, SENP6, POLD3, FNBP4, CCNH, WDR70, UFL1, LIN52, FAAP24, CDC20, NRDE2, THOC7, TAF2, HNRNPH1, RPP14,
NUP93, PRELID3B, NOPCHAP1, GEMIN8, ZBTB11, RNF31, GOLGA6A, PSMB1, DCTN3, NLE1, H2AC16, WDR36, RBM25, AMD1, RPL35, H3-4, CHTF8, TIMM22, CWC22, DDX41, NOL12, SSB, LSG1, LCE2B, INTS7,
HSD17B12, DSN1, KRTAP5-11, ELOC, ZCRB1, RPS6, KRTAP5-6, RPTOR, DCTN5, ZC3H8, OIP5, AIRIM, PDCD5, SNRNP70, IARS2, DPY30, PPP1R7, MCM3, GTF2F2, KANSL3, KIF4A, SNAPC2, RPE, INTS1, CDC5L,
ABT1, LCE1A, EIF4G2, LSM6, NAA25, PSMC4, PIK3C3, KRTAP21-1, RBBP6, ORC1, DNM1L, SCAF4, HNRNPC, DHFR2, TBC1D3F, PRAMEF5, CCNE1, PRR23D1, DENR, BRF1, TAF1, FAM25A, NUDCD3, NAA20, SF3A1,
LSM3, MED10, RPL22, FSAF1, CAPZB, DNM2, WDR5, WTAP, KCTD10, NPAT, SLC39A7, TFAP2A, TOMM20, NRBF2, DGCR8, AFG3L2, TINF2, DHX8, C3orf38, H3C14, PGAM4, IFITM3, GBF1, NIPBL, CTDNEP1,
FBXW11, ZNF207, BUD31, PPAN, H2BC11, C19orf53, LCMT1, MVK, KRR1, ARHGAP11B, H3C13, NUDC, FAM32A, GYPE, SUGP1, DHFR, RNF20, RPS2, NUP107, MCTS1, PRMT5, PRCC, GINS3, FKBP1A, POMP,
NAA10, CCNL1, H2AC15, UBA6, EIF3M, EIF5B, PISD, GEMIN7, SRP72, NUS1, DNAJC17, WDR46, SEPTIN2, H2AC17, CUL1, HMGCR, MBTPS2, EIF4A1, TAF10, TNPO3, LGALS9C, NDC80, HUS1, PCF11, AHCY,
DDX6, BRD2, CSTF1, PMPCA, CCT5, RNPS1, ALG14, GPN3, BMS1, SUZ12, WBP11, ISY1, TMA16, CRCT1, YBX1, SRRT, WDR83, PHAX, TAF1A, MED25, RBBP8, DDX24, ARGLU1, EIF2S2, ALG10B,
GTF3C1, CHD4, TUBGCP5, KIF20A, CHMP3, GTF2H1, VHL, ATP6V1G1, SLC9B1, ILK, PNPT1, DHX16, PRAC1, BNIP1, RBMXL1, SSX2, INTS8, DPAGT1, POT1, SSX4, ELP1, BANP, CHAF1A, SPRY4, GTF2A1,
PRPF6, ATP6V0B, KDM2A, BRIX1, NOM1, SNRPC, SFPQ, RPP40, ACACA, TTK, FNTA, NXF1, CTNNBL1, OTOP1, TAF8, GEMIN2, TOMM40, ACTR3, KNL1, MIX23, NUP133, PNN, 729574, MAX, CDC6,
FTSJ3, RPP30, NOL11, POLR2M, NCAPH2, EXOC3, PNKP, CRIPTO, ELP5, OPA1, HMGB1, NOC3L, BET1, MCRS1, ZCCHC9, RAMAC, KRTAP5-3, PAM16, BSG, RPL10, TRAPPC5, PSMD7, ABCF1, KIF14, LAGE3,
SPRR1B, POLR3K, VRK1, SRPRA, SLBP, SPRR2D, RTF1, YWHAZ, MRPS14, MBTPS1, ESS2, ZNHIT1, SMS, TAS2R46, PRB1, FMC1-LUC7L2, OLA1, ASCC3, DAP3, RIF1, MRPS18A, MVD, ZNF143, RBM18, BUB1,
COPG1, SUPV3L1, AKIRIN2, RBM8A, GEMIN4, SKA2, UBAP1, CRLS1, RPP21, UBA3, TFRC, RAD9A, MPHOSPH8, CCDC144A, BRCA1, NDUFAB1, HSPA9, DSCC1, HAUS8, ATRIP, DHX36, AP3S1, EEF1B2, NPM1, TADA2A,
DSCR4, DPH1, PSMD2, TIMM50, C9orf85, TLK2, ELP2, TAF7, RMI1, WAC, ZNF486, MASTL, LEO1, CDC26, SRF, LIPT1, MAD2L2, GTF2H2, VBP1, HYOU1, THAP1, PRR13, GLRX5, LGALS9, ACSL3,
NUP214, UBE2G2, TPR, CDH2, ABHD17A, TRMT10C, EBNA1BP2, DNAJC19, YWHAE, NUP50, SLC25A38, EXOSC5, PPP1R2, DROSHA, UTP15, ARID2, GFER, RBMX2, VPS13D, DCTN1, SOD2, EEF1G, RABL2A, VPS54, LCE2C,
ODR4, CXXC1, RNF113A, PCGF1, CCNE2, ACTR8, RIOK2, SUGT1, TIPIN, USP7, VPS37A, RPL26L1, RARS2, DCP2, AURKA, MCM10, ZZZ3, PTMA, ALG13, FERMT2, ALDH9A1, SMARCA5, APEX2, OGA, RHEB,
SNRNP35, SLC7A6OS, CYB5R4, TBL3, TEX10, LIN9, CNOT7, TMEM183A, KANSL2, ARCN1, ELP4, POLR1E, CCDC86, TOR1AIP2, RNASEK, CTU1, SLC7A1, PPP6C, PITRM1, ORC3, HMGB3, PDE6H, SOFU1, ZNF578, FAM50A,
CMTR2, VEZF1, SGO1, COX6A1, ADSS2, RNF103-CHMP3, KRTAP5-1, NUP88, BRD8, CLTC, TUBG2, UBE2V1, YJU2B, CCDC112, TRPM7, RABGGTA, PABPC1, DICER1, CASTOR3P, POLR1A, CENPL, PELP1, MIS12, EIF4E, MYBL2,
BTAF1, SRPRB, SART1, TBCE, SURF6, DDX11, PPP2R3C, MCPH1, CDK12, CEP192, PARP6, UBIAD1, EGR2, H3C15, SPDYE1, TRMT6, ZNG1C, NOL7, IDI1, ATL2, PSMC1, PSMB6, MAP1LC3B, LCE2D, H2BC5,
FAM86C1P, HNRNPM, UBE2NL, ZNF320, DDX46, TSEN34, HSPE1, RGPD2, KRTAP4-8, SPRR2G, RPN1, SERBP1, SRFBP1, DHX33, RPL37, MRPL17, ZNF148, TCEAL7, CHMP5, SUCLA2, PTPMT1, NUP205, ACIN1, PAXBP1, ARHGAP29,
ZNF236, RBM7, MRPL10, RNF40, VPS16, LSM14A, POLR1D, SLC31A1, NOLC1, ZBTB17, KGD4, AZGP1, RBM12, TCOF1, DDX55, BTRC, LDHA, SFSWAP, INTS15, BIRC2, INTS5, H2AC12, MRTO4, NEK2, CDK5RAP3,
RPL39L, TAF5, DPH6, DIMT1, PRAMEF22, UTP14A, AKR1B15, NHERF4, ANLN, ARL4A, RPS19BP1, CKAP2, POLE3, ACTR1A, XRCC2, ATP5MG, TSEN54, POLR3E, H2BC6, ADAT3, BORA, TDG, GLMN, PSG2, KRTAP4-11,
TRAF2, RPAP3, ESF1, CCT4, AK4, TSEN2, POLRMT, METTL17, DPH5, RFT1, MED24, DHX35, QRSL1, SDHC, ENSA, U2SURP, IPO7, CCAR1, PINX1, ANAPC11, PTPN20, NPEPPS, GOLT1B, RWDD4, NDUFC2,
HSP90B1, CACTIN, DPCD, RTEL1, RING1, USP10, VMP1, CMC1, ZFX, HSPA5, NDUFB9, PTTG1, PRKRA, PAK2, SMURF2, DYNLL1, WDR25, OXA1L, SMG5, RNF13, CIT, AKR1D1, GGTLC1, MARK2, RAB1B,
SRP9, DEFB129, DDA1, TRAIP, MICOS10, VPS18, KANSL1, RRP15, DNAJB6, CENPI, ZNF492, BAZ1B, MED8, SIGLEC11, BUD13, VPS52, CNOT1, ATG9A, HUWE1, SVBP, RANBP1, DNLZ, KDSR, MRPS5, ZNF335,
DHX38, EDC4, EFHD2, MRPS10, DEXI, SLC25A5, NUTM2F, CENPQ, UQCRH, ORC2, SUDS3, RNF145, PMVK, XPO1, ZNF730, AP2M1, MRPL16, KPNA4, BARD1, ZNHIT6, ATP5MC1, NUP54, MRPL53, H2BC13, HMGA1,
HYDIN, PARL, PIH1D2, GGT1, PIGY, BUB1B, PSMC2, SYVN1, FAM91A1, CSNK2B, GATAD1, MRPL43, RBM39, POMZP3, ARID4B, MARS2, MIS18A, INTS6, MTHFD2L, GATB, NME2, PA2G4, LAMTOR3, OCM2, TAX1BP3,
NOP53, CCDC59, NBAS, CCNC, COG3, AASDHPPT, UBE2H, TRAPPC2, BRAT1, NUP155, VMA12, CIP2A, B3GALT4, NFYB, CETN2, H2AZ1, UTP18, SMG7, POTEI, RAP1B, RSPH9, YME1L1, BECN1, CTC1, VMA22,
TMX2, PRPF18, UBC, HSPA8, ARPP19, RMP24, DNAJC8, APOBEC4, ZNF519, HNRNPR, TYRO3, PICALM, RBM42, PPP1CA, SNRPB2, COX17, HSBP1, ECT2, TIMM29, PCNP, BACC1, DNAJA1, NOL8, CTU2, TUBA3D,
ETFB, MICB, FAM133A, TMEM258, H3C1, CLASRP, CSNK1A1, RPL36AL, MLST8, NSMCE4A, JAM2, CYCS, FAM133B, RAC1, POU5F1, DDX23, NASP, KRTAP23-1, ENO1, SHQ1, NFS1, GTF2IRD2B, PGAM1, C5orf15, ZNF593,
IFNA13, TGS1, PLBD1, TAF13, CAPZA2, GINM1, PBX2, INTS14, NDUFB3, NUP42, SBNO1, VEZT, SHCBP1L, FRG2C, EIF4B, PPP1R8, WDR73, DHX30, MIA2, H2AJ, NDUFB10, DMRTC1, VCX2, COL11A2, GTF2H3,
ANKMY2, UQCR11, ICE2, YTHDC1, LUC7L2, ATP5MGL, AQP7, KRTAP4-2, DARS2, CFAP20, SRSF10, THAP5, MRE11, ZMAT5, RDM1, ZNF468, IK, ACO1, NFYC, MAU2, CEP57L1, ACLY, ATP5F1C, CLPB, ANP32B,
IWS1, RASA4, KRT81, IFNL2, ING3, KRT8, CENPU, SRP14, USP36, POTEE, LIMS1, MRPL28, H2BC8, NAA35, TNPO1, RRP36, BRD4, KAT5, FAM168A, SMARCE1, PSG5, TFDP1, NKAP, ATP6AP1, ZNF85
